24hr tunicamycin
Rattus norvegicus, Enrichr library TG GATES 2020

Set type: genes differentially expressed in rat or human cells and tissues after a compound
Resource: https://toxico.nibiohn.go.jp/english/

Genes (280):
Aadac Abcb1a Abcg2 Abcg5 Acat2 Acot2 Acox2 Acsf2 Acsm5 Acss2 Akap7 Akr1c3 Akr7a3 Anxa7 Apon App Arl6 Arpp19 Arrdc3 Arsl Asns Atf5 Atosa Bdh2 Bri3bp
C2cd2l Ca2 Ca3 Calml4 Calr Calu Ccdc25 Ccnl2 Cd14 Cd44 Cdkl4 Cdkn1a Ces1c Cgref1 Chchd6 Ciita Cisd2 Cisd3 Clec12a Clybl Cmya5 Cndp1 Copg1 Cpap Cpt1a
Creld2 Cry1 Crym Cstpp1 Cxcl12 Cxcl9 Cyp1a2 Cyp2j4 Cyp2u1 Cyp51 Dazap1 Dctpp1 Ddost Ddx31 Dennd2d Dhrs1 Dnajb11 Dnajc10 Dnajc3 Dph3 Dpyd Dut Edc3 Edem2 Edil3
Eef1g Eepd1 Egr1 Ehhadh Enc1 Enpp2 Epha4 Eppk1 Ermp1 Ero1b Erp29 Esyt1 Etfbkmt Fabp7 Fam174c Fen1 Fkbp11 Fmo1 Gadd45a Gas5 Gas6 Get1 Ggct GM10698 GM14744
Gmds Gpatch4 Gpnmb Gss Gstp3 H2az1 Hdlbp Hm13 Hmgn3 Hnrnpu Homer1 Hsp90b1 Hyls1 Hyou1 Ica1 Idi1 Ifi27l2a Ifit3 Il1r1 Il2rg Il33 Inhba Inhbc Inmt Ints11
Ipo4 Irak1 Irs2 Irx1 Isyna1 Josd2 Kctd17 Klf15 Klf9 Krt87 Lepr Lgals3 Lgsn LOC100912093 LOC100912167 LOC100913005 LOC102546992 LOC102555635 LOC102557498 Lpin1 Lyz2 Man1b1 Manba MCHM2 Mfsd12
Mlec Mmachc Mmd2 Mme Mpg Msn Mup4l1 Myo5b Naaa Nedd9 Nfyb Nhej1 Npdc1 Nr1i3 Nrcam Nucb1 Nucb2 Nupr1 Oaf Oas1a Onecut2 Opn3 Omd Ormdl2 Os9
Otub2 P3h1 P4hb Pabpc1l2a Pabpc4 Pabpn1 Papss2 Parp6 Pck2 Pcp4l1 Pdia3 Pdia4 Pdia6 Pdp2 Phgdh Pik3c2g Pip4p2 Plekhb1 Plscr1 Pold4 Polg2 Polr3g Popdc2 Ppara Ppp1r10
Prkcz Prrc2a Psmg4 Ptrh1 R3hdm2 Rab27a Rbm26 Rbm39 Rbm5 Rcn1 Reep5 Rexo2 Rgs5 Ripk4 Rnf144a Rnf5 Rpl14 Rps5 Rsbn1 RT1-CE5 Saraf Scarb1 Sdf2l1 Sdr39u1 Sec11c
Sec61a1 Sel1l Selenok Selenom Serpina7 Serpinb1a Sez6 Sgk1 Shc4 Shf Skil Slc13a4 Slc1a4 Slc22a8 Slc25a25 Slc25a39 Slc30a3 Slc38a3 Slc3a2 Slc43a1 Slc4a4 Slc50a1 Slc6a9 Slco1a6 Slco3a1
Snrpa1 Sorl1 Srxn1 Ssr1 Ssr2 Stac3 Stt3a TCPM1 Tfrc Thnsl1 Thop1 Tmed3 Tmed9 Tmem120a Tmem132a Tmem258 Tmsb15a Tom1l3 Trib3 Tstd3 Ttc17 Tusc3 Uggt1 Ugt2b7 Vldlr
Vnn1 Xpnpep2 Yif1a Zfp207 Zfp672
